CPC014 MCF7 6H-gr-235-10.0
Homo sapiens, Enrichr library LINCS L1000 Chem Pert

Set type: genes differentially expressed after treatment with a drug or compound
Resource: https://clue.io/

Up-regulated or higher (23):
- ABCA1 (ATP binding cassette subfamily A member 1)
- ALDOB (aldolase, fructose-bisphosphate B)
- ANKRD12 (ankyrin repeat domain 12)
- ARHGAP35 (Rho GTPase activating protein 35)
- B3GALT1 (beta-1,3-galactosyltransferase 1)
- BNC2 (basonuclin zinc finger protein 2)
- CASKIN2 (CASK interacting protein 2)
- CAT (catalase)
- CD81 (CD81 molecule)
- CLN3 (CLN3 lysosomal/endosomal transmembrane protein, battenin)
- COX7A2 (cytochrome c oxidase subunit 7A2)
- COX7B (cytochrome c oxidase subunit 7B)
- DICER1 (dicer 1, ribonuclease III)
- EP300 (EP300 lysine acetyltransferase)
- ERGIC3 (ERGIC and golgi 3)
- GJD2 (gap junction protein delta 2)
- MAP2K4 (mitogen-activated protein kinase kinase 4)
- MAPKBP1 (mitogen-activated protein kinase binding protein 1)
- MBNL2 (muscleblind like splicing regulator 2)
- MELK (maternal embryonic leucine zipper kinase)
- NPHS1 (NPHS1 adhesion molecule, nephrin)
- PTK2B (protein tyrosine kinase 2 beta)
- SYNGR3 (synaptogyrin 3)

Down-regulated or lower (1):
- DBI (diazepam binding inhibitor, acyl-CoA binding protein)
